# CPC006 NCIH2073 6H-tl hras26 brd-k01877528-10.0

Organism: Homo sapiens
Source: Enrichr library LINCS L1000 Chem Pert
Set type: genes differentially expressed after treatment with a drug or compound
Resource: https://clue.io/

Up-regulated or higher (117):
HERC6, ARID5B, C1orf54, HEMK1, CCR9, EPOR, VPS26C, XBP1, AP1S2, KIF18B, CYP51A1, HNRNPUL2, GFAP, CPD, NR2F6, NPTN, ARHGAP28, LINC00588, EPS8, GTF2H2B, PLCE1, GLO1, BRS3, PMPCA, ARHGAP33,
CNMD, PTMA, PAX4, AP1S1, RNGTT, TRIM13, NCR3, NPBWR2, IFNGR1, NBR1, CLDN7, ATP9A, CGREF1, ADH5, CCND1, BICD2, RAP1GAP, AGO2, ATP11A, HBS1L, GTF2H3, AKR1B1, ARHGEF3, ITGB3, DENR,
NOS3, APBA1, EHD1, JPT2, ALG12, IL17RC, ITGA2B, CTRB2, LAP3, PRPF18, CH25H, AAGAB, KRT4, MEIS3P1, ZNF148, TLCD3A, ST3GAL6, XIST, ARHGAP35, PTK2B, MT1G, PHKB, KAT2B, PNLIPRP2, EN1,
BCLAF1, CLDN15, CACNG5, CEP72, ARHGAP19, HLF, DCAF11, FBXL12, ATXN10, CD44, ATP6V0A1, BIRC2, ATP2B1, CDKN1B, XK, ATP1A1, NRF1, NEU2, BCKDK, DLEC1, TLL2, EPS15, AQP1, EPB41L3, FAM149B1,
ATP5F1D, TFPI, DKK3, NR0B2, CARMIL1, ATP2C1, ALOX5AP, BDH2, TLR5, PMP22, CEP85, ABCA4, RARB, APOE, ZNF10, KDM3A, EMC7

Down-regulated or lower (64):
ADAM17 AGGF1 ALMS1 AMIGO2 APRT ARHGAP25 ARMH3 ASF1A ATP6V1D AURKA BCAT2 BECN1 BTC C2 C8orf44 CAPZB CASKIN2 CCL22 CCT7 CDKN1C CEP135 CEP97 CHORDC1 CLN3 CPNE6
CRB1 CRYGA CYP1A1 DHRS2 DNAH17 DNAJC4 DOCK6 ESS2 FAM162A FAT1 FGFR2 GNG11 GYG2 HROB INPP1 JADE2 KCNK5 LPGAT1 OXCT1 PLXNA1 PRB1 PSMC6 RAB11B RAB27A RAB3GAP1
SLC38A7 SOD2 SPINK2 SRC STAT5B TCERG1 ZNF586 ZSCAN18 ZSCAN2 ZSCAN5A ZSWIM1 ZWILCH ZXDB ZXDC
